# FZD3 knockdown 96h HCC515

Organism: Homo sapiens
Source: Enrichr library L1000 Kinase and GPCR Perturbations
Set type: genes differentially expressed after knockdown, knockout, mutation or overexpression of the named gene
Resource: https://clue.io/

Up-regulated or higher (300):
ACOXL, ACTR5, ADAMTSL2, ADARB1, ADIPOR2, ADRA1A, AFG2B, AKAP11, ALS2CL, ANXA2, AP1AR, AP1S2, AP4E1, APOOL, ARRB1, ATP6V0E1, ATXN7L1, AURKC, B3GNT4, B9D1, BCL2L1, BCL3, BMP1, BPESC1, BRCC3,
BRD8, C1orf216, C9orf40, CAB39, CACNA1E, CACNG1, CCDC144A, CCDC40, CCT8L2, CD151, CD70, CDH18, CDKL5, CEBPZ, CEP57, CFAP410, CFAP46, CHRNA10, CLUL1, COBL, COL2A1, CPEB3, CPLANE2, CREBZF, CREM,
CRYGC, CSNK1D, CTAGE1, CUTC, CXXC1, CYP2U1, DCC, DCLRE1B, DDX18, DDX31, DHRS7B, DKFZP547G183, DNAAF1, DNAAF2, DNAJB12, DPEP3, DPP3, DUS4L, EEF1AKMT2, EIF3M, EPB41L4A, EPB41L5, EPCIP, EPHA7, ERC1,
ERCC5, ETAA1, EVPL, EYA1, FAM13C, FAM193A, FASTKD4, FBXO21, FBXO40, FGF8, FIP1L1, FLAD1, GAGE1, GCNT2, GDNF, GGTLC2, GLO1, GMPPB, GNL3L, GP5, GPR21, GPR25, GPR3, GRIK5, GSTCD,
GUCA1B, GUCY1A2, H2AC17, H2BC15, H4C7, HADH, HCRTR1, HDAC6, HEMK1, HERC2P3, HLA-DOA, HMG20A, HNRNPUL2, HOXA4, HOXA6, HSD17B12, HTT, HYAL2, HYAL4, IFNA17, IFNA7, IGBP1, IKZF1, IL2, INS,
INTS1, ITPA, JADE2, JPH2, KCNA1, KIAA0232, KIAA0753, KIDINS220, KIF25-AS1, KLF6, KMT2D, KSR1, LDHAL6B, LIG3, LIG4, LINC00837, LMO4, LOC100134713, LOC1720, LOC79999, LOC80054, LONRF3, LPL, LRRC36, LRTM1,
MAGEA10, MAGEB3, MAGEL2, MAPK4, MAU2, MCF2L2, MFAP3L, MGAT1, MGC4859, MIP, MLL4, MMP27, MORC1, MRM1, MRTFA, MS4A5, MT4, MYH6, NDUFAF5, NDUFB4, NDUFV2, NECTIN2, NEU2, NEUROD4, NOP14,
NOP14-AS1, NOP16, NPAP1, NPHS2, NR2C2, NR2F6, NXF3, OCA2, OGFOD2, OLAH, OR11A1, OR2J2, OR3A3, OR7C2, OR7E24, OSM, OVOL2, PATZ1, PCTP, PDE1B, PDE6C, PDX1, PGC, PHF3, PIK3R3,
PIM2, PIWIL1, PKD2L2, PLA2G1B, PLLP, PLOD1, PNMA2, PNRC1, POLD2, POLM, POLR1F, POU1F1, PREPL, PRKD3, PRKRA, PRPS1L1, PRR11, PSG11, PSMD9, PSORS1C1, PVRIG, PVT1, RAB9BP1, RAD21L1, RAVER2,
RCHY1, RDH8, RESF1, RFC1, RHEB, ROBO4, RPL27, RPL6, RPL7, RPS29, RRS1, RXFP3, SAMD9, SCRN3, SDF2, SDK2, SIGLEC5, SLC25A31, SLC2A8, SLC38A7, SLC43A3, SLIT1, SNTG2, SOX10, SPAG6,
SPARCL1, SPATA1, SPATA6, STAMBPL1, SZT2, TAGLN3, TBCD, TBL3, TCEAL1, TCTN3, TFCP2L1, TGIF1, THAP7, THOC5, TIMM10B, TIMM17A, TMEM115, TMEM259, TNK1, TNN, TRMU, TRPC5, TRPM8, TSKS, TUBA3C,
TUBBP5, TULP2, UBE2I, UNC5C, UTP14A, VAV3, VCX2, WDR25, WDR77, XPNPEP1, YY2, ZBTB25, ZC3H7A, ZNF148, ZNF174, ZNF37BP, ZNF391, ZNF471, ZNF549, ZNF674, ZNF780B, ZNF813, ZSCAN12, ZSCAN16, ZYX

Down-regulated or lower (300):
KCND2, HIF1AN, PPARA, HLA-C, KRT8P12, DIAPH1, MRNIP, FGFR2, EGLN2, TRBC1, CROT, SLC26A4, PDE6B, GLRA2, RWDD3, OR6A2, ERAL1, OR2S2, KRTAP5-9, RBM39, EPO, GDF15, GPT, NEO1, TRPC7,
ECE2, MAP7D1, PCDHB3, GLA, CPN1, NFAT5, CACNA1I, HMGCS2, EYA2, RAI14, WNT1, ASMT, ZP2, TRIM58, ASIC3, CD164, BUD31, LIM2, AOC2, C1orf35, RGSL1, CDKN2D, MAPK8, MYO19, RAP2B,
ENOPH1, CPN2, QPCTL, RAB4A, ATRN, MPP3, RPL41, GBP1, BEAN1, PSMD2, TCL1A, FZD1, ST3GAL6, RADX, FANCE, MICOS10P1, RAB5IF, ZNRD2, SNIP1, MMP13, YWHAZ, CCDC87, RHBG, YJU2B, INPP5J,
MAST1, ZNF430, GAS8-AS1, TPGS2, NTSR1, NUP54, CEP63, COLQ, LRRC3, OXT, NEU3, NEUROD2, KATNB1, EDA, SLC45A2, SENP2, CLEC2D, RAP1A, CNOT8, CCL22, CTPS2, TRPM6, ZNF8, MAPKAPK5-AS1, FOXN1,
DERL2, SLC26A10P, BORA, MBD3, ADCY1, MEP1B, GAL3ST4, TP63, DNAJC22, OSBP, CAMK2B, NHLH1, TIMM10, FGF6, CEACAM3, NALF2, KDM3B, SCG2, MYBPC3, EPOR, NR0B1, TCL6, NDUFS4, CYP2C19, MAGEC2,
CTDSPL, H3C6, ASIC1, C10orf88, KCNH6, DMP1, NEMP1, GJB4, MYH15, NUP85, OR12D2, HERC2, ZFP37, CD44, TPTE, TBX2, GJB1, AAK1, ARL4C, CDK2, LRRC8E, GCGR, DLGAP2, LILRA5, TTTY15,
MLLT1, RBM5, CKB, DUSP9, FAM131A, TMBIM4, EEF1E1, ERCC4, HTR3B, ATPAF2, CXCR6, SLC35F5, MICALL1, MYT1, BRS3, ACOT11, SLC5A5, ARL4D, SAFB2, OR2B6, PGAP4, RRAGC, CLOCK, LOC100506469, MAPT,
SLC9A7, NELL2, UNC93A, SLC38A12, CCL17, KLHL11, POU6F1, NCBP3, CER1, SLC25A37, BNIP1, CTC1, CUEDC2, MRPL22, SEMA4A, RRH, OR7A5, MLANA, PBX2, SERPINB10, GZMH, TDP2, SMC5, GALK1, CERK,
GABRQ, PEF1, VPS13B, HSPA1L, FKBP4, INTS8, CSPG5, PHLDA2, METAP1, PARP11, OR2H1, ACAN, UIMC1, RBM34, DLX2, WDR55, KCNAB3, GPR75, ADGRE3, NUP160, RPIA, BARX2, RNH1, LOC100499177, TARBP2,
PIDD1, KLRC4, GMCL1, GFOD3P, TRPA1, ANXA13, BTRC, CYP3A43, FBXL18, CASP10, CETN1, RPS10, TTC22, ZNF132, ICMT, MAP6D1, IGFBP2, B3GALT2, RAD23A, SYNGR3, MACF1, SYT5, CCKAR, NAA16, SLC25A14,
SERPINI2, AMHR2, FAM182A, ADGRF1, GHRH, HLA-DQA1, CCDC69, TRIM48, ATP7B, APC, BBS7, ZBED8, FBXO38, TRAC, NDRG4, DYNC2H1, ITGA2, ZNF510, SPRY4, MICAL2, KIAA0408, ZNF322P1, TAAR3P, KRT32, FGF7,
ETV7, PHF20L1, BAG6, STK11, COX5B, UFL1, GSN-AS1, CNTNAP1, DPP6, VPS37C, CD6, KLHL20, UBXN6, UNC45A, LOC729799, COL3A1, KEL, DHRS3, LINC03124, DCT, TMC7, OGN, ADGRL1, SIRT6, DLX4
